Organism: Rattus norvegicus
Source: Enrichr library DrugMatrix
Set type: genes differentially expressed in rat or human cells and tissues after a compound
Resource: https://ntp.niehs.nih.gov/drugmatrix/

Up-regulated or higher (305):
Ugt2b7, Slc48a1, Ndufs7, Ltap1, Rpl35a, Rps17, Slc2a2, Eef1g, Timm13, Hddc3, Plekhb2, Tle5, Tns1, Pts, Tomm20, Hmga2, Palm2akap2, Rpl32, Cnot8, Tmbim6, Phb2, Ntmt1, Gdi2, Kgd4, Slc37a4,
Ctsl, Sf3b2, Sec11a, Lrpap1, Igfbp2, Rps7-ps20, Mrpl17, Ctbp1, Arid2, Lamp2, Dnttip2, LOC100125365, Selenbp1, Tst, Ywhag, Rpl10, Tnfsf12, Ndufa5, Msrb1, Glb1, Rmdn3, Gsta2, Sult1c2a, Rpl29, Rpl10a,
Eef1b2, Lamtor2, Cryz, Fam76a, Psma1, Rai14, Psme3, Mrps12, Tacr1, Eci3, Vps29, Rab5if, Lyplal1, Copg1, Slc4a4, Agtrap, Slc25a10, Smim14, Olfml1, Gstp1, Mrpl30, Gstm1, Rpl23, Emc3, Psmc4,
Ethe1, Clpp, Kdelr1, Slc22a1, Rnasek, Atp1b1, Ndufb7, Rps3a, Plbd2, Scd2, Vps51, Ldhb, Polg2, Hnrnpa1, Fundc1, Rps5, Minpp1, Fth1, Eif4g2, Canx, Dazap1, Mrps5, Pxmp2, Rnf10, Bach1,
Vkorc1, Atp5po, Hao2, Plac8, G3bp2, Tmem126a, Nr0b2, Psph, Tmed9, Ltv1, Sars1, Kcna2, Fads2, Ptgds, Echs1, Chd1l, Rtl8a, Wdr83os, Glod5, H1f0, Pck2, Usp2, Rpsa, Nme2, Slc22a12,
Ndufs6, Folr1, Fkbp5, Mrps35, Cmbl, Rpl39, Csde1, Uhrf2, Serp1, Dnajc8, Ppp1ca, Ccng1, Slc40a1, Aadat, Macrod1, Pabir1, Cdc50a, Hprt1, Ak4, Arl8b, Fbxw5, Gars1, Rhog, Gclc, Pgls,
Ephx2, Pfdn1, Creg1, Pecr, Use1, Hoga1, Slco1a8, Nqo1, Psmd4, Rack1, Igfbp3, Slc27a2, Chchd3, Rbbp7, Scamp4, Clta, Cox7a2l, Wbp2, Coa5, Exosc5, Rps10, Odc1, Wars1, Cyp4f6, Rnf5,
Clcn1, Tpp1, Ptpn11, Gstt3, Cyp2e1, Serf2, Cyb5b, Ndufaf8, Pef1, Scoc, Cisd1, Rhoa, Asns, Nr1d2, Ube2b, Tbca, Abcc4, Gda, Abcc2, Tmem248, Acaa1b, Kti12, Acta2, Eps8, Hmgn1,
Slc66a2, Pdk2, RT1-Da, RGD1564906, Rad23b, Prodh1, Zwint, Rpl12, Atp5mc2, Ndfip1, Anapc2, Ssr2, Mrpl42, Ugdh, Stmn1, Cops9, Bzw1, Rhoc, Hpn, Ndufb5, Anapc4, Cstb, Lypla1, Cyp4a8, Hand1,
Lamp1, Fhl1, Zfyve21, Rps6, Popdc2, Fads1, Klf9, Cul3, Plpp2, Atp5f1d, Calb1, Pkig, Wdfy1, Apoe, Mrps18b, Npm1, Srsf5, Rpp14, Dohh, Gatm, Micos10, Mtarc2, Tor1aip1, Slc22a18, Unc5a,
Slc25a33, Rps8, Tmem205, Rnf181, Mif, Litaf, Mrpl16, Slc7a9, Cdip1, Uap1l1, Slc6a8, Fuom, Pdzk1ip1, Psma6, Eif3g, Ephx1, Emc6, Tpt1, Atp5f1c, Cln6, Atp6v0b, RGD1561181, Csrp1, Mgst1, Pgrmc1,
Pacc1, Tmed10, Mgp, Plpbp, Snx5, Rps20, Plau, Oxa1l, Trappc1, Khk, Zmat2, Tmem176a, Rps15, Tubb4b, Bsg, LOC685548, Alkbh3, Rpl21, Plpp5, Slc25a45, Lhpp, Grhpr, Coprs, Slc38a3, Rps19,
Luc7l2, Ren, Ndufa3, Arl2bp, Ivns1abp

Down-regulated or lower (295):
Abhd14a, Acaa2, Acadm, Acadvl, Acss2, Acy1, Adamts1, Adss2, Auh, Agrn, Agxt2, Aifm1, Akr1a1, Akr1b1, Akr7a3, Amfr, Ankib1, Ankrd13c, Anpep, Anxa1, Aspa, Aspg, Atp5f1a, Atp5mc3, Atp5mf,
Atp6ap2, Atp6v0e2, Atp6v1a, Atrnl1, Bbs2, Bkgd, Bmal1, Bola1, Bri3, Btg2, C13h1orf116, Ca3, Calm2, Calm3, Calml4, Ccn2, Cd63, Cd74, Cdh1, Cdkn1c, Cdv3l1, Cela1, Ces1e, Cfl1, Cggbp1,
Churc1, Ciapin1, Cidea, Clcnka, Cltrn, Cog2, Col4a1, Col4a5, Col6a3, Cops6, Copz1, Cox7b, Cpeb4, Cpt1b, Cryab, Ctsh, Cx3cl1, Cxcl12, Cycs, Dao, Ddc, Decr1, Depp1, Dio1, Dlat,
Dlc1, Dnpep, Dpp4, Dpp7, Dstn, Dus1l, Dync1i2, Echdc2, Enpep, Epcam, Esd, Etnk1, Faap24, Fabp4, Fahd2a, Fam91a1, Fbln5, Fh, Flna, Fmc1, Fmo1, Furin, Fxyd2, G0s2, G6pc1,
Galnt11, Gc, Gclm, Ggh, Glul, Gp2, Gprc5c, Gpx3, Grem1, Grn, Gsta3, Hacl1, Hadh, Hbs1l, Hdac6, Hipk1, Hnmt, Hnrnpm, Hrg, Hspa4, Hspa5, Hspa8, Hspe1, Iah1, Ibsp,
Igfbp5, Immt, Ip6k1, Irak2, Irf2bpl, Itm2c, Jun, Kank1, Kdelr2, Pnp, Krt7, Ldha, Ldhal1, Ldhd, Lgals3bp, LOC103690178, LOC690109, Lrp2, Lsm14a, Maf, Mal2, Manba, Map4k3, Mdh2, Mgll,
Mpc1, Mrfap1, Mrpl28, Mrpl52, Msl2, Msmo1, Mtmr11, Mxd4, Naxe, Ncbp1, Ndrg1, Ndufb8, Ndufv2, Nedd4, Nedd8, Nek7, Nid2, Nit2, Nnt, Nptxr, Osbpl9, Osgin1, Ostf1, P4hb, Pah,
Pawr, Pbld1, Pcca, Pcolce, Pdcd6ip, Pdia3, Pfdn5, Pgam1, Pgk1, Phpt1, Pias1, Pitpnb, Pklr, Plod2, Pmpca, Pnpla2, Pnrc1, Polr2f, Ppp1r1a, Ppp3ca, Prdx2, Prelid1, Prss8, Psmb3, Psmd2,
Psme1, Psme2, Ptger3, Ptpn18, Pttg1ip, Puf60, Pyroxd2, Rab11a, Rab17, Rbp1, Retsat, RGD1565889, Rheb, Rida, Rnpep, Rpl6, Rps11, S100a1, S100a4, Sae1, Samm50, Sar1b, Scp2, Scrn2, Sdhb,
Sdhd, Selenop, Septin4, Sert1, Shisa5, Slc16a1, Slc17a5, Slc19a1, Slc22a2, Slc25a25, Slc25a30, Slc31a2, Slc38a2, Slc3a1, Slc45a3, Slc6a12, Slc6a18, Slc7a12, Slc9a6, Slco1a1, Snw1, Sod1, Sod2, Sostdc1, Sparc,
Spcs3, Spp2, Sptbn1, Srrm2, Ss18, St3gal6, Stt3b, Sumo3, Swi5, Tbc1d2b, Tff3, Thap3, Thnsl2, Timm10b, Timm8a1, Tln1, Tmed7, Tmem175, Tmem50a, Tmem50b, Tmlhe, Tmpo, Tpcn1, Trappc2, Tsc22d1,
Tsc22d3, Tspan8, Txn1, Txndc15, Txnip, Uba2, Ubqln1, Uck1, Ucp1, Umod, Upb1, Uqcrh, Urod, Vdac2, Vdac3, Xpo7, Ypel3, Zfp36, Zfp36l1, Zfp36l2

Set: Dibromochloromethane-325 mg/kg in CMC-Rat-Kidney-5d
